Gene list: CRCGN015_MCF10A_48H:G16
Species: Homo sapiens
Database: Harmonizome dataset Carcinogenome Chemical Perturbation Carcinogenicity Signatures
Description: sirolimus 10.0 um perturbation at 48 h in MCF10A (Carcinogenome)
Set type: small molecule perturbation
Association: gene-small molecule perturbation associations by differential expression of gene following small molecule perturbation
Measurement: gene expression by L1000 assay

Increased expression (32):
- SNX11 (sorting nexin 11)
- CETN3 (centrin 3)
- VAV3 (vav guanine nucleotide exchange factor 3)
- ZW10 (zw10 kinetochore protein)
- TCFL5 (transcription factor like 5)
- TOMM34 (translocase of outer mitochondrial membrane 34)
- TBXA2R (thromboxane A2 receptor)
- P4HTM (prolyl 4-hydroxylase, transmembrane)
- SLC35B1 (solute carrier family 35 member B1)
- PCDH12 (protocadherin 12)
- HMGA2 (high mobility group AT-hook 2)
- WIF1 (Wnt inhibitory factor 1)
- TSTD2 (thiosulfate sulfurtransferase like domain containing 2)
- DUSP6 (dual specificity phosphatase 6)
- KCNJ8 (potassium inwardly rectifying channel subfamily J member 8)
- MSRA (methionine sulfoxide reductase A)
- KIFBP (kinesin family binding protein)
- FHL2 (four and a half LIM domains 2)
- IDE (insulin degrading enzyme)
- KLHL21 (kelch like family member 21)
- SPRY2 (sprouty RTK signaling antagonist 2)
- KNTC1 (kinetochore associated 1)
- GGT5 (gamma-glutamyltransferase 5)
- COL4A1 (collagen type IV alpha 1 chain)
- SNAI2 (snail family transcriptional repressor 2)
- TMEM204 (transmembrane protein 204)
- DNMT3A (DNA methyltransferase 3 alpha)
- TEX30 (testis expressed 30)
- CDC23 (cell division cycle 23)
- PDE2A (phosphodiesterase 2A)
- PIEZO2 (piezo type mechanosensitive ion channel component 2)
- UBE2C (ubiquitin conjugating enzyme E2 C)

Decreased expression (42):
MSMO1, S100A8, DDIT4, IMP4, OAT, MT2A, MVP, PRR15L, NSDHL, WDR11, NFKBIA, TFAP2C, OXA1L, SLC2A6, BRMS1L, BBS7, PISD, ACP6, TM9SF3, CHI3L2, CCNC, STUB1, TJP3, BLVRB, GTF2A2,
PSME2, SLC25A12, FRMD4A, SLC25A46, MINDY1, THAP4, SLC25A1, CDC37, INSIG1, MYO5A, LDAF1, DHCR7, MFSD6, DNAJA2, LRRC8E, GTPBP8, DHCR24
